Set: ILF3
Species: Homo sapiens
Database: Harmonizome dataset CM4AI KOLF21J CRISPRi Gene Perturbation Atlas
Description: interleukin enhancer binding factor 3, 90kDa. This gene encodes a double-stranded RNA (dsRNA) binding protein that complexes with other proteins, dsRNAs, small noncoding RNAs, and mRNAs to regulate gene expression and stabilize mRNAs. This protein (NF90, ILF3) forms a heterodimer with a 45 kDa transcription factor (NF45, ILF2) required for T-cell expression of interleukin 2. This complex has been shown to affect the redistribution of nuclear mRNA to the cytoplasm. Knockdown of NF45 or NF90 protein retards cell growth, possibly by inhibition of mRNA stabilization. In contrast, an isoform (NF110) of this gene that is predominantly restricted to the nucleus has only minor effects on cell growth when its levels are reduced. Alternative splicing results in multiple transcript variants encoding distinct isoforms.[provided by RefSeq, Dec 2014] (NCBI Entrez Gene Database, 3609)
Set type: gene perturbation
Association: gene-gene perturbation associations by differential expression of gene A following perturbation of gene B
Measurement: gene expression by RNA-seq

Increased expression (226):
SIRPB2, MS4A15, RGPD3, KCNE4, F2, PNOC, SPINK14, SETSIP, HBD, BHMT2, SNPH, GADL1, SH2D6, PAX9, HSD3B2, SULT1A4, LILRB5, PECAM1, BIRC7, THRSP, TRPV3, IL2RB, IL2RA, TAS2R10, BTBD19,
CYP4B1, TPH1, WFDC11, ALDH1A1, CD34, PITX1, LKAAEAR1, IRX4, BTBD16, CCDC87, VCX, TMC3, SPHK1, ETV2, LDHC, NMUR1, PRDM1, NWD1, ACRBP, IRX5, LOC122526780, GRAP, UGT2B7, GATA2, CLEC6A,
SYT15, TEX53, SHC4, PLD4, CDK5R2, TRIM31, TBC1D3L, POU2AF2, PEAK3, CFAP107, ATP5MGL, DIPK1C, RTL9, LBHD2, GPR33, SIM1, C1QL4, TLR5, ANXA10, TAS2R5, LY86, MYBPHL, WIPI2, SLC5A8, VWA5B2,
COLEC10, TEX13B, MAGEA8, SLC22A14, FAM153A, FCER2, CRLF2, TEX101, CLDN9, MTNR1B, PCDHA3, FOXD1, ATP13A4, SPDYE6, HES5, ICAM4, P2RY13, OR56A4, SHOX2, MYH7B, LRRC43, FNDC8, APOF, CD248, TMEM132E,
HP, STAB1, KRT15, PLA2G4E, SERPIND1, CIDEA, ADAP1, FCN3, CSTA, CTAGE15, EVPLL, KLK14, NUPR1, APBB1IP, ODF1, KLK7, LRRC15, SULT2A1, TDRD10, PTGIR, C11orf96, GSC2, C11orf91, FATE1, FGR,
TH, NTSR2, TBC1D28, NPAS4, SLX1B, TRPM2, CFP, FRMPD1, IFNK, HLA-DQB2, TEX26, GRAP2, GRAPL, FKBP1C, TMPRSS12, CLCNKA, TM4SF19, CHRM4, ITGAM, GALNT5, LPAR5, ACKR1, SERPINB5, ACKR2, CCL3L3,
PLGLB1, DDX4, MST1, CHRDL2, IL37, KCNK15, MFNG, OR2F1, KLB, ATP6V1G2, DNA2, TBCCD1, HCCS, HTR1F, NLGN1, APBA1, FERMT3, ABCA13, BMX, GSTM2, C17orf100, EIF3CL, KCNMB4, NDRG3, HFM1,
GPR107, ATP6AP1, CUL2, TMEM106C, ENTREP2, CHTF18, NUDT7, MCC, EPC2, IMP3, LEKR1, FGFRL1, CCDC97, MYH11, UBL7, CYSRT1, FGF21, LHFPL6, MAP3K2, NPIPB13, GEMIN2, POLR1H, TSPYL4, ZMYM4, TSLIG1,
ALG2, DPH5, SRGAP2, CDK5, RAPGEF1, PBRM1, STXBP5L, CEPT1, DYNC1LI2, STAU2, ATXN7L3, CELF2, DLST, MRPL36, JUP, CSTB, DCLRE1A, GPRIN3, TMEM59L, OTOGL, CSRNP3, SLC38A10, CIC, SPDYA, DSC3,
ZYG11B

Decreased expression (105):
ZNF324B RSPH14 A1CF TMEM45B LAMP3 FAM186B SDSL SPDYE17 BOLL PGM5 MAP3K4-AS1 PRCD CEP295NL CYP2A13 MYL3 IZUMO3 HPCAL4 CARD14 MAP1LC3C PCDHB12 C5 NSG2 ALDH3B1 HLA-DOB SLC2A7
NPIPB2 GPRC6A TEX29 CCDC158 PCDHGA5 STX11 ZNF222 PCDHGA8 NEK9 FYTTD1 TRPC3 A2M RAB3IP H3C4 MASP2 MYOCD VPS72 KLHL17 MAP4K1 FGFR3 DEGS1 DMAC2L NCAPG2 NRBP1 FLT3LG
PNMT LDLRAD2 CTH BTBD6 GPR39 GPS1 ATP6V1B2 ANKRD28 ARHGEF6 SF3A2 TP53I11 LRRC75B DOCK8 LEFTY1 WDHD1 LPL ATP11A GMNC TSGA10IP METTL25 FNDC4 CYB561D1 CLSTN2 NUDT19 CDKN2AIP
CD164L2 PON3 TRIP13 GYS1 APPBP2 SMARCA4 ODR4 INTS8 INTS3 DDX21 RBP1 ITM2B GCLM TUB DNAJC2 PLSCR1 SETD1B NEK11 GHDC SYNDIG1L CCDC180 ITGA6 NIPA1 CALM3 RAB11B
PYGB RNF187 BLOC1S4 PRKAR1B TAFA2
